Organism: Homo sapiens
Source: Harmonizome dataset CMAP Signatures of Differentially Expressed Genes for Small Molecules
Set type: small molecule perturbation
Association: gene-small molecule associations by differential expression of gene following small molecule perturbation
Measurement: gene expression by microarray

Increased expression (97):
BDKRB2 TSKU SDHB TGFBI EZR ENPP2 PDE4DIP CACNG1 TFPI2 ICA1 HOXA5 TSC22D2 NCR2 CEMP1 PTGDS MAG TMPRSS2 ZDHHC8BP STK24 ERAP1 GRSF1 KLHL20 VCX2 ZNF419 HMOX1
FZD7 ODAD2 DHRS3 PI4K2A ZNF423 DUSP4 DOCK3 CYP26A1 WNT10B APCS FAM174B TNFRSF25 HTR3A PHLDA1 MYL4 PPP2R1B INTS15 CCL21 MST1 CLUL1 EPHB2 TRAK1 CAV2 DNASE1L3 DRD2
CCDC121 PLA2G10 LEPR ELF3 SLC3A1 UBE2I CSTA OSBPL10 PCLO ING4 RGS16 KCND3 KRT17 ABCC3 SLC35C1 FUT6 LMO2 SLC7A11 TNFAIP2 HAS2 MPL TUT4 BTF3P11 ALDH6A1 MR1
TRIM16 GPR15 DDO CYP26B1 SLPI CDHR2 PTGS1 BTG2 RAP1GAP EPAS1 FAM30A ING2 AKR1C3 NR5A2 MLLT10 MOXD1 CACNA1D PDE5A STAG3L4 TMOD1 FGFR1 IL33R

Decreased expression (99):
- LRRC8E (leucine rich repeat containing 8 VRAC subunit E)
- IFT81 (intraflagellar transport 81)
- HYI (hydroxypyruvate isomerase (putative))
- GAREM1 (GRB2 associated regulator of MAPK1 subtype 1)
- PTDSS2 (phosphatidylserine synthase 2)
- RAPGEFL1 (Rap guanine nucleotide exchange factor like 1)
- GHR (growth hormone receptor)
- KCNF1 (potassium voltage-gated channel modifier subfamily F member 1)
- ZNF492 (zinc finger protein 492)
- CDK20 (cyclin dependent kinase 20)
- ERN2 (endoplasmic reticulum to nucleus signaling 2)
- ZNF408 (zinc finger protein 408)
- FAM131A (family with sequence similarity 131 member A)
- FBRS (fibrosin)
- WDR4 (WDR4 tRNA N7-guanosine methyltransferase non-catalytic subunit)
- KIAA0894
- SYNGR3 (synaptogyrin 3)
- LYPD1 (LY6/PLAUR domain containing 1)
- POM121 (POM121 transmembrane nucleoporin)
- LYPD3 (LY6/PLAUR domain containing 3)
- PYCR3 (pyrroline-5-carboxylate reductase 3)
- KANSL1L (KAT8 regulatory NSL complex subunit 1 like)
- OPA3 (outer mitochondrial membrane lipid metabolism regulator OPA3)
- CBX8 (chromobox 8)
- ADGRE5 (adhesion G protein-coupled receptor E5)
- KLHL2 (kelch like family member 2)
- IRX4 (iroquois homeobox 4)
- CYP1A1 (cytochrome P450 family 1 subfamily A member 1)
- TCTN1 (tectonic family member 1)
- CHKB (choline kinase beta)
- MYL5 (myosin light chain 5)
- CIDEB (cell death inducing DFFA like effector b)
- SLC6A14 (solute carrier family 6 member 14)
- PITPNM1 (phosphatidylinositol transfer protein membrane associated 1)
- DNAJC28 (DnaJ heat shock protein family (Hsp40) member C28)
- ECHDC3 (enoyl-CoA hydratase domain containing 3)
- PCDHB3 (protocadherin beta 3)
- PRPH (peripherin)
- FAAH (fatty acid amide hydrolase)
- NOCT (nocturnin)
- BCORL1 (BCL6 corepressor like 1)
- BCL11B (BCL11 transcription factor B)
- PAQR4 (progestin and adipoQ receptor family member 4)
- ZNF329 (zinc finger protein 329)
- ITPKB (inositol-trisphosphate 3-kinase B)
- NAG18
- ETAA1 (ETAA1 activator of ATR kinase)
- MC1R (melanocortin 1 receptor)
- PRICKLE3 (prickle planar cell polarity protein 3)
- CCNO (cyclin O)
- FLT4 (fms related receptor tyrosine kinase 4)
- GRB7 (growth factor receptor bound protein 7)
- ZNF16 (zinc finger protein 16)
- CD82 (CD82 molecule)
- RPS6KA4 (ribosomal protein S6 kinase A4)
- EEF1A2 (eukaryotic translation elongation factor 1 alpha 2)
- FUT1 (fucosyltransferase 1 (H blood group))
- NES (nestin)
- GALK1 (galactokinase 1)
- USP18 (ubiquitin specific peptidase 18)
- EIF5A2 (eukaryotic translation initiation factor 5A2)
- SSBP3 (single stranded DNA binding protein 3)
- SLC16A10 (solute carrier family 16 member 10)
- PLCXD1 (phosphatidylinositol specific phospholipase C X domain containing 1)
- DUSP8 (dual specificity phosphatase 8)
- MMP15 (matrix metallopeptidase 15)
- HECA (HECA ribonucleoprotein granule regulator)
- PGBD5 (piggyBac transposable element derived 5)
- BAG4 (BAG cochaperone 4)
- SCAMP4 (secretory carrier membrane protein 4)
- RAB3D (RAB3D, member RAS oncogene family)
- PLA2G3 (phospholipase A2 group III)
- ZFHX3 (zinc finger homeobox 3)
- NIPAL2 (NIPA like domain containing 2)
- ONECUT2 (one cut homeobox 2)
- GTF2A1 (general transcription factor IIA subunit 1)
- SKA1 (spindle and kinetochore associated complex subunit 1)
- RHOBTB1 (Rho related BTB domain containing 1)
- ITGA5 (integrin subunit alpha 5)
- PMEPA1 (prostate transmembrane protein, androgen induced 1)
- SPINK5 (serine peptidase inhibitor Kazal type 5)
- ULBP2 (UL16 binding protein 2)
- ATP7B (ATPase copper transporting beta)
- FAM86C1P (family with sequence similarity 86 member C1, pseudogene)
- DYRK3 (dual specificity tyrosine phosphorylation regulated kinase 3)
- CHML (CHM like Rab escort protein)
- ZNF134 (zinc finger protein 134)
- SLC2A6 (solute carrier family 2 member 6)
- ZNF430 (zinc finger protein 430)
- RHOB (ras homolog family member B)
- PRODH (proline dehydrogenase 1)
- SCN1B (sodium voltage-gated channel beta subunit 1)
- SLC26A2 (solute carrier family 26 member 2)
- SCAI (suppressor of cancer cell invasion)
- PPT2 (palmitoyl-protein thioesterase 2)
- NPFFR1 (neuropeptide FF receptor 1)
- C3orf52 (chromosome 3 open reading frame 52)
- STX5 (syntaxin 5)
- GABRA2 (gamma-aminobutyric acid type A receptor subunit alpha2)

Gene set: isotretinoin-6017
